Gene list: Abiraterone acetate_NCI-H2347
Species: Homo sapiens
Database: Harmonizome dataset Tahoe Therapeutics Tahoe 100M Perturbation Atlas
Description: Abiraterone acetate perturbation in NCI-H2347 cell line (Tahoe Therapeutics)
Set type: drug perturbation
Association: gene-drug perturbation associations by differential expression of gene following drug perturbation
Measurement: gene expression by RNA-seq

Increased expression (100):
TSC22D2, ERO1A, IGFBP3, NDRG1, GRB10, ACTG1, RBPJ, RPL35A, SLC2A3, FTL, FN1, SEMA3B, FOSL1, PLEC, FAM13A, LOC112694756, VEGFA, HLA-C, FTH1, FXR1, SSBP2, ISG15, UBA6, DYRK1A, KMT2E,
IRF6, USP3, HILPDA, GNPDA1, SF3B1, FAM162A, HSPA8, EIF4H, ENO2, PFKFB4, LAMB3, RNF145, SLC2A1, MSI2, AHDC1, TMBIM6, CSTB, NUP58, FAM168A, TFG, MIER1, BHLHE40, ZMIZ1, FOS, KHDRBS3,
PTPRJ, FLNC, TRA2B, MXD1, TPI1, KDM5B, MAP4K5, FERMT2, CDC73, FNBP1L, PPDPF, F3, SLC25A25, ATG3, RSRC2, DHX9, MXI1, CNN3, RPL29, SEMA7A, COL6A1, LGALS3BP, RNF213, PER1, CAPZA2,
EGR1, MRPS6, QKI, RIOK3, SEC23A, PSMD14, IFNGR2, MTMR3, IFITM3, PPP4R1, RIPK4, CIB1, PROSER2, SLC5A3, ELL, OSBPL9, DSTN, ITGA5, OAZ1, CSRP2, ANXA5, NR1D1, GARS1, ARRDC3, RPS20

Decreased expression (100):
ITGA2 UBC GAPDH HSPA5 ASPH DCBLD2 SAMD4A HSP90B1 NPM1 EFNA5 AHNAK PTMA ENO1 HSP90AA1 EXT1 ERBIN KRT7 RPS27A CANX GOLGA4 TMSB10 ALCAM LMO7 NAV2 LAMC2
ZSWIM6 CTNND1 CALM2 CAPN2 S100A6 GBE1 ATP1B1 YWHAZ TXNRD1 CTNNA1 PABPC1 POTEF APLP2 HSP90AB1 DSCAM LPP ATXN1 FNDC3B FBXO32 RAB11FIP1 LIMCH1 PRRC2C MAP4 NUCKS1 TPT1
MAP1B ARHGAP5 TOP2A SLC38A1 CALU RALGPS2 RICTOR SBF2 CDCP1 CCNI S100A10 EGFR GSK3B SVIL SMURF1 RPL23 PDIA4 RPS23 VMP1 ANTXR2 SMAD3 TXNIP SEC31A MBNL1 PCBP2
ARL6IP1 KRT8 PLSCR1 DLG1 MYL6 INPP4B JMJD1C DOCK5 TNPO1 TBL1XR1 NIPBL PATJ SDC4 OSMR CCND1 AP3B1 MYO1E CASK VIM MYO6 RBM25 MAP3K9 RPS24 ARHGEF3 ZBTB20
